# CRCGN016_MCF10A.WT.HP_24H:J09

Organism: Homo sapiens
Source: Harmonizome dataset Carcinogenome Chemical Perturbation Carcinogenicity Signatures
Set type: small molecule perturbation
Association: gene-small molecule perturbation associations by differential expression of gene following small molecule perturbation
Measurement: gene expression by L1000 assay

isopropyl-n-(3-chloro?phenyl)carbamate 10.98 um perturbation at 24 h in MCF10A.WT.HP (Carcinogenome)

Increased expression (9):
STK10, GRB10, PECR, PSMD10, IGHMBP2, YTHDF1, PRKAG2, TXNL4B, E2F6

Decreased expression (10):
- DCK (deoxycytidine kinase)
- C2CD5 (C2 calcium dependent domain containing 5)
- CLPX (caseinolytic mitochondrial matrix peptidase chaperone subunit X)
- ANXA2 (annexin A2)
- NUSAP1 (nucleolar and spindle associated protein 1)
- HRAS (HRas proto-oncogene, GTPase)
- STXBP2 (syntaxin binding protein 2)
- PPIB (peptidylprolyl isomerase B)
- UBE2A (ubiquitin conjugating enzyme E2 A)
- HSPA1A (heat shock protein family A (Hsp70) member 1A)
